# AGMAT

Organism: Homo sapiens
Source: Harmonizome dataset CM4AI KOLF21J CRISPRi Gene Perturbation Atlas
Set type: gene perturbation
Association: gene-gene perturbation associations by differential expression of gene A following perturbation of gene B
Measurement: gene expression by RNA-seq

agmatine ureohydrolase (agmatinase).  (NCBI Entrez Gene Database, 79814)

Increased expression (230):
ITGAL, SKOR1, OR5B2, KAZALD1, GML, UTS2R, MMP20, TRPC5OS, KCNA5, TTR, PAX2, CCL27, SULT2A1, GCSAML, SMIM45, GPRC5A, MOGAT3, SSTR1, OSGIN1, PNMA5, PDYN, ZNF668, TMPRSS11D, LAPTM5, FAM180B,
CTRC, IGFL3, IL22RA2, HCRTR1, TRIM10, GRXCR2, OXCT2, SLC10A6, THEMIS, ITIH6, AVP, CRYGN, NPIPA8, GNG13, SPDYE11, OCM2, MS4A18, SFTPB, BIRC7, FHL5, KCNMB1, TAS2R1, PAX8, IRX5, HABP2,
PDILT, CCDC9B, VSIR, HAO2, ARX, GPX2, ADGRG7, STMN4, PLCZ1, MINAR2, TAFA3, OR56B2, TEX53, CPNE8-AS1, H4C15, RHEX, EZHIP, H4C13, SPDYE9, C1QTNF9B, BDKRB1, RNF113B, TPTE, LOC124906892, SETDB2,
CLIP4, PTPRH, FPR2, RAET1G, PIWIL1, CDK5R2, ZNF441, F5, GATA4, LRRN4CL, ASIC3, OOSP1, IL1R2, PLB1, FAM90A11, NLRP6, MRLN, CRYBB2, CSF3R, CYP2A6, ALOX15B, C9orf50, PRKD3, GOLGA6D, SLC52A1,
C11orf16, NUTM2A, FAM209A, AGO2, GRK1, PRSS54, CEBPE, PALMD, INSR, DKK4, FBXO39, OR6C74, OR3A3, NXNL1, HSF4, TSPAN32, PRSS55, FITM1, BCO1, C9orf57, PFN4, CLEC1A, TSPAN19, KCNA1, PRELP,
ZPLD1, CEACAM21, WNT4, FKBP1C, BTG4, GOLGA8Q, FOXS1, ANXA8, MOS, CTSS, PLA1A, DMRTC2, CTSF, LENEP, ST18, FRMPD1, GCM2, PDE8A, CTHRC1, CDHR3, LRBA, FANCF, COL4A1, UPP2, HNF1B,
MALRD1, PLEKHO1, PRKG1, UROD, MAK, UNK, PLEKHA5, TACR1, FGFBP3, BCL7A, ECM1, SH2D6, PPT2, MAN1B1, RRP8, SLC12A8, BPNT2, PSMD14, CEP63, WDR53, TMEM168, SH2D7, SMIM31, PITX3, CEP135,
RASSF3, SIRT5, AP5B1, GTPBP2, CTSO, RUSF1, FLOT2, TANGO6, GPR173, LIPE, PAQR7, ZNF609, KCNJ3, HACL1, PRKCE, SNTG2, MCU, SH3GLB1, DISC1, ERICH1, TNIP1, JOSD1, MIPOL1, ATP2A3, STX16,
MYBL1, TTF2, GPR176, PKD2, TSEN2, FOXN3, VWA8, TBC1D4, ELAVL2, SATB1, DDX31, IKBIP, TMEM164, UBE2L6, SMCHD1, LCP1, TRPM7, LCMT1, RASGRP3, ATRX, TSPAN11, TOGARAM1, DNAJC11, UBR1, POLE2,
P3H3, RTL6, YIPF4, GOLGA3, ZNF544

Decreased expression (155):
GNRHR, CHD5, MAGEA4, CLEC4G, EIF4A3, PAFAH1B3, IGSF10, EBF3, EXOSC3, PRR29, NR4A3, DHX36, MRPS26, ANXA1, HSPB2, ADAM29, AMDHD1, FOSB, RERGL, KMO, PHB1, B3GNT8, SPINK13, TBC1D3L, TMPRSS6,
KCND3, SLC22A8, FAM133A, TUBA3D, PCDHB15, PCDHB10, ACTL8, SLC22A14, PHRF1, SPAM1, NME2, LRRC56, C1orf146, CCDC3, MTPAP, GOLGA8M, CBX8, ODC1, CFP, ART5, BCL2L10, NTN5, ART1, NTF4, OR9H1,
NIM1K, ORMDL1, EPHA3, SYTL5, STMN1, RANBP3L, IAPP, F11, ALOX12, CASP9, CSRP2, RXFP1, AAMDC, DUSP28, POLK, CCND1, RPS27A, PRPF40A, FMO1, MICOS13, PLPPR1, GGA1, CPVL, DUS3L, CPHXL,
RAB36, BRICD5, CERS3, DNAH10, MRPS18C, SLC12A1, PCYT1B, MRPL50, LARGE2, LRRC3, RPS12, RBX1, SF3B4, DYNLL1, OSTF1, SUB1, PAICS, ATG101, ATP5PF, CD302, ZNF585A, C6orf120, SFTPD, RPL14, DTNA,
RPS19BP1, LLPH, COPB1, GRWD1, SUMO2, KLHL3, PPIG, ETF1, VCPIP1, RPS14, PMF1, NDUFC2, GPRASP2, GGCX, ATP5F1D, TPT1, SLC25A20, SARM1, ENTREP2, CCNG1, TCTN2, CPTP, PRELID1, MAGED2, MTHFD2L,
GAK, PRDM16, CRIPTO, NPM3, MTMR12, WIPI2, TRPT1, HMGN2, MAGOH, ZNF618, TYMP, SLC6A9, PPM1M, COX6A1, NCMAP, NFS1, ATP8B3, SSU72, EPHX4, PTCD2, PHF20L1, TRAM1L1, RIMOC1, ANKRD7, COP1,
FCHO1, NCK2, RRP9, PWP2, IPO4
